MGS1227 Murine age9to12wk heart oral dose fatty acid trilinolenin v control GSE30495
Mus musculus, Enrichr library SysMyo Muscle Gene Sets

Study: GSE30495
Set type: genes differentially expressed in disease samples or models against controls
Resource: http://sys-myo.rhcloud.com/

Up-regulated or higher (178):
Mri1, Cdk19, Serpine1, Slc7a6os, Abhd1, Klhdc3, Ccng2, Tspyl4, Lcn2, Mettl21e, Rasd1, Gsta3, Npc1, Rhobtb1, Rnf114, Cyp27a1, Lama2, Herpud1, Il1r2, Pigu, Zfp748, Nthl1, Trmt5, Ubr2, Ypel3,
Penk, Mxi1, A630072M18Rik, Retsat, Fbxo31, Ezh1, Bach2, Nampt, Syde2, Chd6, Fosl2, Dhx40, Gabarapl1, Zfp362, Mrtfb, Hdac4, Dhtkd1, Ccrl2, Arhgap26, Nmu, Arhgap20, Lypd8l, Pcp4l1, Cyp4b1, Rabggta,
Sox18, Hmox1, Ip6k2, Ca11, Lrch1, Slc25a34, Ddi2, Tmem106b, Ppp1r3g, Pde7a, P3h4, Kank3, Slc16a9, Ubxn6, Atg13, Acot1, Ca4, Eci1, Cblb, Comt, Zfas1, Tmtc1, Mgst1, Etfbkmt, Bach1,
Tra2a, Sgk3, Mllt3, Map7, Rhobtb3, Slc43a3, Tmem41a, Gclm, Tbx5, Ptpro, Rusc2, Slc46a3, Pdk4, 2410006H16Rik, Btd, Cyp2e1, Tcp11l2, Ubc, Eci2, P2rx3, Gcc2, Bmp4, Tango2, Cenpq, Ms4a4d,
Thrb, Bcl2l11, Abhd18, Pkp2, Lipe, Cited2, Tmem140, Foxo1, Mt2, Khnyn, Ttc33, Ces1d, Hycc2, Osgin1, Plin4, Adh1, 4930481A15Rik, Art5, Rbl2, Elmod3, Ccdc71l, Slc43a2, Rorc, Ctsl, Pnpla7,
Neat1, Zscan12, Ucp2, Rbp4, Rora, Fgd6, Chd7, Limd1, Ddx28, N4bp2l1, Gm28523, Sgcg, Hsd11b1, Psmd10, Gadd45g, Wee1, Palm, Aqp4, Ccdc28a, Maco1, Fam174c, Nipbl, Slc31a2, Dpyd, Cab39l,
Gemin8, Crebrf, Klhl21, Susd6, Cers6, Pld1, Cnpy2, Atosa, Stx2, Myot, Rc3h1, Hmgcs2, Nfil3, Cldn15, Tacc2, Slc17a5, Tbc1d10c, Aldh1a1, Psip1, Fbxo32, Ctdsp2, Asb11, Mturn, Fdft1, Sik3,
Arrdc3, H3c15, Slc37a1
